Organism: Mus musculus
Source: Enrichr library RNAseq Automatic GEO Signatures Mouse
Set type: genes differentially expressed between conditions of a GEO RNA-seq study

Up-regulated or higher (250):
Rnf10, Grm4, Dpysl5, Rpl27, Trim30d, C3ar1, Tpt1-ps3, 2900026A02Rik, Lrp10, Egln2, Kcng1, Niban2, Bcl2a1b, Col1a2, Sp7, Gm6565, Fam163a, Tap2, Tnfrsf14, Trim30a, Rpl3, Trim8, Psmc3, Stc2, Furin,
Pdcd5-ps, Sntb1, Lamb1, Wdr31, Gm11620, Wdpcp, Eef1a1, Lamtor2, Lonp1, Anp32e, Nop53, Gm3055, Abcc4, Pfdn2, FUT10, Gbp2, Acsf2, Capn15, Mtcl1, Gm29609, Tubb6, Hba-a2, Gbp3, Tbc1d16, Kank2,
Gm4332, Pisd-ps1, Ctnnbl1, Gpr107, Nek9, Igtp, Cnot12, Txndc15, Tbc1d10b, Psmb8, Csnk1g2, Sh3rf1, Lrrk1, Runx1, Nf2, Mgat1, Arl3, Oasl2, Rcn1, Bst2, Edn3, Scara3, Rec8, Parp9, Rpa1,
Med16, Ror1, Smad4, Os9, Psmd4, Rrbp1, Oxsr1, Lratd2, Slc39a7, Zhx2, Tmed9, Lamb2, Nkiras2, Wbp1l, Ptprh, Slco2b1, Lgals3bp, Rnf169, Sil1, Vil1, Chst11, Polr1g, Slc67a1, Myh9, Irf7,
Tgm2, Trim34a, Ddr2, Ece1, Ahnak, Surf4, Odc1, Ttc38, Zfp358, Btbd2, Slc38a10, Slc46a1, Rps16-ps2, Cxcl12, Isg20, Ddx23, Nfam1, Pbxip1, Alb, Vamp5, Anxa11, Pex6, Glyctk, Eif3b, Pdxdc1,
RP23-354L15.1, Klhl34, Hmgn2-ps, Slc2a5, Snx19, Gpat4, Asl, Fkbp9, Cpt1a, Gm15185, Ptpn14, Klc3, Cavin1, Nr1h3, Rpl31-ps8, Fkbp10, Zfp125, Col6a4, Trappc3, Kif1c, Men1, Slc25a34, Hic1, Dhrsx, Myo7a,
Stra6, Diaph1, Gm9670, Syt9, mt-Co2, Slco2a1, Pcdha8, AI464131, Ube2l6, Prl8a1, Gm5641, Prkcq, Ephb4, Kcnf1, Bex1, Itgb5, Ints7, Fkbp5, Kcnk2, Ifit1, Chid1, Stab1, Or10ad1, Letm1, Tmco4,
Htr2c, Rom1, Cd82, AW011738, Slc39a1, Gm7336, Oaf, Meis1, Atf5, Mvp, Col2a1, Stk11, Tspan31, Pgm5, Aldh2, Tmem203, Heg1, Entrep1, Alas2, Fbln1, Fn1, Snrnp35, Cgnl1, Rasl10b, Trim47,
Rnf43, Clmp, Tatdn3, Ccdc181, Thrap3, Nucleolin, Vwf, Hadha, Usp4, Mfn2, Cad, Ddx49, Hspg2, Ildr2, Slc25a20, Hbb-bt, Slc16a9, Rpl28-ps1, Tpbgl, Cyb561, Rps23-ps1, Prcc, Etfb, H1f2, Kidins220,
Tex261, Ptgs2, Aldh7a1, Cenpb, Zbtb17, Ctsz, Gm12481, Irgm2, Atp2a3, Mul1, Eef2, Adamts8, Gm9843, Slc43a2, Rpl10, Rpl30, Gfra1, Myh14, Ogn, Gdf11, Ifit3, Zfp628, Epas1, Foxc1, Rpl36a-ps2

Down-regulated or lower (250):
Ugt8a, Mcam, Rbis, Fau, Gm8797, Map6d1, Asah1, Ccdc74a, Chrdl2, Dync1i2, Txnl1, Ccne2, Azin1, Ubap1l, Lyplal1, Syt2, Fbxw15, Cerk, Atg4c, Amd2, Gm19963, 1700028B04Rik, Lgals2, Ppt1, Fubp3,
Cd160, Cfap144, Slf1, Kcnj10, Fbxl5, Med7, Scoc, Dpy19l1, Cfap46, Cxadr, Pbk, Dlx1, Adamts16, Tcp11l2, Trmt11, Gm28661, Epx, Tbc1d12, Cfap96, Cfap300, Lsm7, Zkscan7, Pipox, Gm8113, Bend6,
Fancd2, Exosc8, Il33, Fastkd1, Sh2d6, Chmp4c, Pkhd1l1, Donson, Gm8010, Sphk1, Gk, BC030867, Ebf4, B3galnt1, Rapgefl1, Tbc1d23, B3galt2, Rnf144a, Thoc7, Kcnj16, Rps12-ps3, Gnb4, Ppp4r4, Topbp1, Ythdc2,
Gnpda2, Atp13a4, Gm20474, Pfkfb2, Hmgcs1, Gm21092, Slc25a18, Bbs5, Ndufb4, Tdrd9, Orc6, Lgr5, Eif5, Tmprss7, Rpl27a, Cyp51, Ccdc38, Rab39b, Angpt1, Zmym3, Mesp2, Fbxw21, Mtx3, Cables2, 3110053B16Rik,
Catspere2, Gm6641, Susd2, Klhdc1, Pyroxd2, Tmem114, Bbs7, Nup133, Tmem87b, Hypk, Tmem181b-ps, Spocd1, Slc25a40, Zeb2, Pam16, Cadps, Mex3b, Cxcl15, Gm29427, Hmgcr, Ldlrad3, Pou3f2, Gli1, Omg, Dcaf17,
B3galnt2, Itih3, Cep43, Glmn, Mc4r, Ccn1, Stradb, Usp14, N4bp2l1, Crh, Gm6206, Tial1, Mbip, IL1F9, Snrpg, Nae1, Wfdc18, Cntnap3, Map3k14, Zranb2, BC030336, Akr1b10, Cxcr5, Nlrp2, Herc4,
Grem1, Bglap3, Oxr1, Ifrd1, Mblac2, Vax1, Cpne6, Pdcd10, Ssh3, Adamts20, Slc35d2, Syt17, Atp11b, Ube2q2, BC035947, Fbxw19, Gm7993, Zfp972, Stx12, Kif21b, Pex3, Slc14a1, Lrrc27, Eif5a2, Rpl3-ps1,
Ptprz1, Dynlt1b, Greb1, Tgds, Fam76b, G2e3, Ephx3, Lrrcc1, RP24-560O24.2, Aff2, Fam72a, Zfp639, Rfc3, Slc2a4, Chi3l1, Fgfr3, Rufy2, Hnrnpll, Mospd2, Bbs10, Coa4, Lxn, Septin7, E2f5, Pde8a,
Adi1, Gm28437, Padi3, Glrb, Pex7, Gclc, Slc38a2, Zpbp, Nsmaf, Hmgxb4, Ampd3, Fgf18, Aspa, Fsbp, Shcbp1l, Efr3a, Prpf39, Bloc1s6, Tspan2, Fbxl4, Gtf2a2, Phaf1, Gtf3c3, 4833420G17Rik, Idi1,
Itgad, Nphp3, Parm1, B430203G13Rik, Gbp11, Elavl4, Gm527, Cacna1f, Gm14542, Col6a1, Phyhipl, Dach2, Tmem181a, Gm12258, Scrg1, Slc35f4, Cse1l, Dpp10, Pkd2l2, Nxph1, Shd, Dmac2l, Ddx59, AC152063.15, Slc25a46

Gene list: Truncation Huntingtin Uncovers Exon1 GSE145879 1
Study: GSE145879
